LJP008 A549 24H-I-BET-0.37
Homo sapiens, Enrichr library LINCS L1000 Chem Pert

Set type: genes differentially expressed after treatment with a drug or compound
Resource: https://clue.io/

Up-regulated or higher (7):
ADI1, HTRA1, CCDC85B, MEF2C, CTBP2, H2BC12, DCN

Down-regulated or lower (26):
- AKR1C2 (aldo-keto reductase family 1 member C2)
- AQP3 (aquaporin 3 (Gill blood group))
- ARL4C (ARF like GTPase 4C)
- C5 (complement C5)
- CCL2 (C-C motif chemokine ligand 2)
- CEACAM5 (CEA cell adhesion molecule 5)
- CEACAM6 (CEA cell adhesion molecule 6)
- COL1A2 (collagen type I alpha 2 chain)
- CP (ceruloplasmin)
- CYB561 (cytochrome b561)
- IGFBP3 (insulin like growth factor binding protein 3)
- MAFB (MAF bZIP transcription factor B)
- MEIS1 (Meis homeobox 1)
- PROM1 (prominin 1)
- PTGS2 (prostaglandin-endoperoxide synthase 2)
- RAP1GAP (RAP1 GTPase activating protein)
- SNAP25 (synaptosome associated protein 25)
- SORBS3 (sorbin and SH3 domain containing 3)
- SPATS2L (spermatogenesis associated serine rich 2 like)
- TCIM (transcriptional and immune response regulator)
- TFPI (tissue factor pathway inhibitor)
- TFPI2 (tissue factor pathway inhibitor 2)
- TM4SF1 (transmembrane 4 L six family member 1)
- TNFAIP6 (TNF alpha induced protein 6)
- VAV3 (vav guanine nucleotide exchange factor 3)
- VCAN (versican)
